CPC006 SW620 6H-elesclomol-10.0
Homo sapiens, Enrichr library LINCS L1000 Chem Pert

Set type: genes differentially expressed after treatment with a drug or compound
Resource: https://clue.io/

Up-regulated or higher (126):
DDT, C5, HLTF, HSP90B1, CLN8, AKAP8L, CAPN10, AP1M2, BRD3OS, CNOT3, HTR5A, ARHGAP33, CALM1, POLD4, EN1, MARS1, DMTF1, CCL25, IL21R, DDX28, FOXC2, LSM14A, REG1CP, PTMA, NUP214,
CMAS, CCDC106, PANX1, CARMIL1, HOMER2, NTRK2, SSTR3, ZYX, CTBP2, ELAC2, NR3C1, JPT2, CCND2, FBXL12, ACAA2, ACTG1, ABCA1, NR0B1, ADAM17, ALDOB, NR0B2, ADH5, LAMB4, HEBP1, CYLD,
ADRB3, AASS, PTK2B, CD44, CCHCR1, ESR1, CAPZA2, CHD8, TFDP1, MNAT1, EP300, CNOT8, SOS2, ARID1A, INTS1, BAP1, NSUN6, PHGDH, MELK, SOX11, PLXDC1, SYNGR3, CYB5B, LGI1, SLC5A6,
UTP14A, CFH, C6orf47, HSD17B11, TCERG1, IL22RA1, CCR9, ERG, AQP1, ARID4B, COPZ1, PRCP, GAPDH, ATG9A, ANKRD12, ZNF586, APOE, CREB3L1, RNF34, INVS, HNRNPH2, ARHGAP35, DVL1, EI24, FGF5,
ITGB5, CD81, CCDC59, NPRL3, VWA7, ATP11A, HNF4G, SH3BP5, FAM149B1, LAP3, TCF12, DPM2, DICER1, DNAI2, HLF, KBTBD2, ASRGL1, RPA1, DRAM1, CLN3, C11orf71, ADCYAP1, UBQLN2, ATXN2L, SMC1A,
FOXF1

Down-regulated or lower (56):
ADGRE5, AGPAT3, AGPAT4, ALMS1, AMBN, AOAH, AP3S2, APOBEC1, ARHGEF7, ASMT, ATN1, ATXN7L1, BLMH, BRD3, CCHCR1, CDH19, CLSTN1, CNOT6, CNPY2, COPB2, CYP1A1, DCK, DHRS7B, DIAPH1, DSP,
ELK4, FAM163A, FGA, FPGT, GABRP, GINS1, GM2A, GRB10, HAB1, HPN, HS3ST1, IDS, IL6, ILRUN, JMJD6, JUN, LDHC, LHCGR, MCOLN1, NTRK2, NUP93, PPP2R5D, PSMG1, PTK2, SESN1,
SPAG7, TBC1D31, TLE6, TP53BP2, TRIB1, UBE2L6
